# LJP007 PC3 24H-vandetanib-10

Organism: Homo sapiens
Source: Enrichr library LINCS L1000 Chem Pert
Set type: genes differentially expressed after treatment with a drug or compound
Resource: https://clue.io/

Up-regulated or higher (64):
CXCL9, PDZK1, DYNLT3, TCN1, S100P, MTMR11, IDI1, NSDHL, FDPS, H1-0, CTSZ, RAMP1, RGS1, S100A14, ANPEP, DPP4, IGF2BP3, ARMCX1, IRS2, HPGD, ACSL3, MSMO1, ACAT2, KRT19, CD58,
TENT5A, INSIG1, ABHD4, ANXA3, DHCR24, FADS1, BZW2, SLC6A8, LDLR, RGCC, RNF128, AZGP1, EAPP, ACAA1, TPSAB1, LYZ, APOD, CXCL11, EFNB2, TPSB2, LGALS2, SCD, ABCC3, KRT8, TST,
FDFT1, HLA-DQA1, ME1, SQSTM1, CEACAM6, TOB1, ETV1, AHR, HMGCS1, TMEM14A, TFPI, ALDOC, BIK, AQP1

Down-regulated or lower (22):
ALDH1A2, ASRGL1, BPHL, COL18A1, COL5A1, DDX10, DUSP22, HSPD1, HYOU1, IGFBP3, IGL, KIF5C, LAMP5, LAPTM4B, LRRC17, PCNA, PDLIM1, PRAME, SDC2, TLR4, TYMS, VIM
